Organism: Homo sapiens
Source: Enrichr library LINCS L1000 CRISPR KO Consensus Sigs
Set type: genes differentially expressed after knockdown, knockout, mutation or overexpression of the named gene
Resource: https://maayanlab.cloud/sigcom-lincs/#/Download

Up-regulated or higher (245):
CIDEC, CLGN, AKR1C3, NBEA, AXL, EFEMP1, SV2B, PPP3CA, FAM13A, AMIGO2, PGRMC2, TGFBI, TIMP3, PDGFC, MAOA, CARMIL1, SGCE, PPP1R1A, DEGS1, CXCL14, SEMA3F, MITF, SFRP1, PCP4, EXT1,
JAG1, IPO13, TIMM22, G0S2, SEC23A, PRELP, HSPA1A, FGL2, GNG11, HOXD1, CFB, ABCC1, PLN, PDE10A, PRKCI, MYO1B, ADIPOQ, TPSB2, LOXL2, FZD6, RIN2, KCNK1, PLS3, PMEL, NEDD9,
ATP2A3, TPSAB1, NUAK1, GNAS, HDAC9, BASP1, CPE, MOXD1, F2RL1, SLC25A14, TSPAN14, SSX1, CITED2, APOH, GPX2, CERK, BTBD1, PDE1A, AKR1C2, SH3TC1, EGR1, MXRA8, AKR1B10, FADS3, PLXNC1,
DGKA, CD2AP, FST, ANXA4, SLC38A1, TMEM165, GSN, INA, PEG10, PTGIS, OSBPL10, ATG2A, UGDH, IMPA1, ID3, GADD45A, PMP22, CNN3, ARHGAP29, CXCL9, PFN2, HES1, PDLIM4, FGFR1, NNMT,
LIMS1, STXBP2, NQO1, CCN3, CREB1, TFPI2, SPINK1, L1CAM, CKAP4, ZC2HC1A, PLOD2, CD55, RPS27L, DDX3X, CHP1, PRB3, GCNT3, TBC1D9, DKK1, GBE1, CCNG2, ROBO1, PNPLA2, PPARG, CTSA,
BBX, MDK, COBLL1, LSM5, FN1, CAP2, PLTP, NETO2, PLAAT3, PFKFB3, CD200, ATP2B1, ADIRF, RBP4, MDFIC, PLIN1, TMEM14B, PRKAR2B, MEIS2, CIDEA, DNAJA3, CALD1, JCHAIN, NR4A2, LDOC1,
ACAN, BICC1, SPOCK1, SUPV3L1, LRP8, SST, SLC20A1, FAM171A1, THBS1, SVEP1, TBL1X, ESYT1, ASPN, NXN, SCARB2, MICAL2, SLC25A24, IFT57, DCT, MECOM, IRS1, ADAM9, SMC1A, TENT4A, LAMA5,
HTRA1, NPTX1, ATP1B3, STK39, CAPZA2, TRIM8, ANGPTL2, GLS, ID1, MYOC, MPC2, RGS4, HSPA6, MAGEA3, DLC1, REG1A, EVI2A, SVIL, CASP2, ACKR3, WDR3, ADH1B, SC5D, CYP1B1, RTN1,
KDM6A, TMEM164, AKR1C1, ABHD3, GAS6, HMGN3, ATP9A, USP3, IDO1, ABCC5, CD40, WTAP, PHTF2, TRABD, PLEC, RIPK4, STT3A, AKR1B1, ASPH, VTCN1, FBLN1, PTPRM, ODC1, GPNMB, HSPG2,
MMD, LIMD2, SLIT2, SSB, COMP, WSB1, ELN, GREM1, SEMA3C, EPS8, AMDHD2, RRS1, GULP1, MFAP5, CD4, CBX6, LAMB1, LGALS2, HK2, CCN1

Down-regulated or lower (245):
PEG3, MREG, KLK6, MYH3, FBXO11, OLIG2, EEF1A2, PRR5L, AZGP1, ALOX5AP, NFATC3, GLUL, GABRP, QPCT, IFITM1, PEX7, DDX3Y, PMP2, ENPP4, PTHLH, TTN, RHOH, RPS4Y1, HBB, SPINK2,
PHLDA1, GNLY, FTO, ZNF226, IFI44L, SLC14A1, GRIA2, PPBP, PRKAG1, TOMM20, CUX2, NLGN4X, SELENOP, AQP9, BAALC, SCGB2A2, GAL, TNFAIP6, ITM2C, PON3, PRKCA, MRPS16, EDNRB, AQP3, DAXX,
ANOS1, GZMA, SMPX, CD59, TNFSF11, NDRG2, SELL, KCNN2, LYPD3, UGT2B4, MYL1, LDB2, AKAP7, PLA2G4C, S100A12, GPM6B, KLRF1, TFF3, HSDL2, MACF1, TNFAIP3, PIP5K1B, MYBPC1, CYP2J2, OLFM1,
TDO2, RPS26, SALL1, CXCL12, TCTA, SLC2A10, GGPS1, LAMP3, DNAJC12, FNBP1, TAPBP, RASSF2, PTN, ASCL1, ATP2C2, RGCC, SRC, CSPG5, SLC22A4, IL1A, KDM5D, CLIC3, NKX2-2, TMEM255A, CD99,
SLC39A8, ACTA1, SLC1A1, S100A8, S100A4, DIRAS3, CSRP3, COBL, AQP1, AMACR, ALDH5A1, MMP10, SERPINB4, SPARC, CCNB1IP1, TRAF5, SERPINB9, NEFH, PDE4B, BEX1, ANXA6, DKK2, TARBP1, DTNA, PLIN3,
NMI, ACSL6, USP9Y, ACAT2, CXCL6, PTPRZ1, TRAF1, LAT2, RET, LTF, KMO, GSTT1, MS4A3, KLHL41, PLP1, GPM6A, SPOCK2, CAPN6, PBX1, NEBL, CYP4A11, TNFAIP2, RNF167, CLCA2, FABP7,
CLEC11A, SLC5A6, KBTBD11, KLRK1, TTF1, DSG1, S100A14, GZMB, SLC6A1, HS3ST1, FERMT1, MYL2, COL1A2, S100P, CD52, PRKACA, BBOX1, EIF1AY, ARHGDIB, SH3YL1, SAV1, IRF6, TMEM176A, MB, S100A7,
SORL1, OXTR, TMEM100, NRN1, CLC, SH3BGR, ADO, IMPDH2, HP, PRF1, TEAD4, DLK1, PAH, CD81, PDZK1, SLC27A2, GATM, MUC5B, COL3A1, MSMO1, ID4, NES, CYB5R2, CST7, AQP4,
NRIP3, SPARCL1, ITM2A, TFF1, MAP7, CHI3L1, IL2RB, PADI2, CA3, HOPX, CALML5, USP18, RBP1, RAB25, LCK, ZIC1, FAR2, ABLIM1, TARP, FCGR3B, SSBP2, EGR2, KLRC3, CYP39A1, CHI3L2,
TREM1, FXYD3, CACNA2D2, PSMB9, RBM34, NTRK2, HSD11B1, CHMP2A, KRT23, LAPTM5, CXCL5, CLIP2, IGFBP4, IFITM2, ACYP2, AUTS2, DSG3, IL20RA, TMEM176B, FAM169A

Gene set: CHUK
